Gene list: BB-27-MC77_0.01uM
Species: Homo sapiens
Database: Harmonizome dataset NIBR DRUG-seq U2OS MoA Box Gene Expression Profiles
Description: Dose=0.01uM (Novartis)
Set type: drug perturbation
Association: gene-drug perturbation associations by differential expression of gene following drug perturbation
Measurement: gene expression by RNA-seq

Increased expression (17):
- LGALS3BP (galectin 3 binding protein)
- URGCP-MRPS24 (URGCP-MRPS24 readthrough)
- CD151 (CD151 molecule (Raph blood group))
- RPL8 (ribosomal protein L8)
- SRMS (src-related kinase lacking C-terminal regulatory tyrosine and N-terminal myristylation sites)
- THOC6 (THO complex subunit 6)
- GSTP1 (glutathione S-transferase pi 1)
- TUBB (tubulin beta class I)
- OTOP2 (otopetrin 2)
- MYL6 (myosin light chain 6)
- HSP90AA1 (heat shock protein 90 alpha family class A member 1)
- SURF1 (SURF1 cytochrome c oxidase assembly factor)
- SERTAD1 (SERTA domain containing 1)
- LSM7 (LSM7 homolog, U6 small nuclear RNA and mRNA degradation associated)
- LCMT1 (leucine carboxyl methyltransferase 1)
- MAGED1 (MAGE family member D1)
- DISP3 (dispatched RND transporter family member 3)

Decreased expression (11):
- MORF4L2 (mortality factor 4 like 2)
- MAP4K4 (mitogen-activated protein kinase kinase kinase kinase 4)
- DYRK4 (dual specificity tyrosine phosphorylation regulated kinase 4)
- SPAG7 (sperm associated antigen 7)
- STK32C (serine/threonine kinase 32C)
- BBC3 (BCL2 binding component 3)
- PFKM (phosphofructokinase, muscle)
- YBX3 (Y-box binding protein 3)
- RBM3 (RNA binding motif protein 3)
- RPL32 (ribosomal protein L32)
- CERK (ceramide kinase)
